CRCGN015_MCF10A.TP53.M_24H:K05
Homo sapiens, Harmonizome dataset Carcinogenome Chemical Perturbation Carcinogenicity Signatures

dimethoxane 32.93 um perturbation at 24 h in MCF10A.TP53.M (Carcinogenome)

Set type: small molecule perturbation
Association: gene-small molecule perturbation associations by differential expression of gene following small molecule perturbation
Measurement: gene expression by L1000 assay

Increased expression (19):
- GPER1 (G protein-coupled estrogen receptor 1)
- DNAJB2 (DnaJ heat shock protein family (Hsp40) member B2)
- PDLIM1 (PDZ and LIM domain 1)
- POLD4 (DNA polymerase delta 4, accessory subunit)
- SNX11 (sorting nexin 11)
- CASP2 (caspase 2)
- DUSP11 (dual specificity phosphatase 11)
- IKBKE (inhibitor of nuclear factor kappa B kinase subunit epsilon)
- PRKCD (protein kinase C delta)
- CCL2 (C-C motif chemokine ligand 2)
- CNRIP1 (cannabinoid receptor interacting protein 1)
- BAX (BCL2 associated X, apoptosis regulator)
- HBA1 (hemoglobin subunit alpha 1)
- IQGAP1 (IQ motif containing GTPase activating protein 1)
- EBI3 (Epstein-Barr virus induced 3)
- MCUR1 (mitochondrial calcium uniporter regulator 1)
- EDN1 (endothelin 1)
- POLR1D (RNA polymerase I and III subunit D)
- MLLT11 (MLLT11 transcription factor 7 cofactor)

Decreased expression (17):
RPIA, RNF167, TRAPPC3, COTL1, CDKN1B, HAT1, SLC25A46, OXA1L, MRPS15, LYPLA1, CD58, SLC12A7, KRT14, IL4R, BLCAP, ERBIN, DUSP4
